Organism: Homo sapiens
Source: Enrichr library LINCS L1000 Chem Pert
Set type: genes differentially expressed after treatment with a drug or compound
Resource: https://clue.io/

Up-regulated or higher (12):
- ADCY2 (adenylate cyclase 2)
- ADH5 (alcohol dehydrogenase 5 (class III), chi polypeptide)
- ATP6V0E1 (ATPase H+ transporting V0 subunit e1)
- CASKIN2 (CASK interacting protein 2)
- CD81 (CD81 molecule)
- CLN3 (CLN3 lysosomal/endosomal transmembrane protein, battenin)
- CRY2 (cryptochrome circadian regulator 2)
- DHRS12 (dehydrogenase/reductase 12)
- GREM2 (gremlin 2, DAN family BMP antagonist)
- PTK2B (protein tyrosine kinase 2 beta)
- RPL18 (ribosomal protein L18)
- SMC1A (structural maintenance of chromosomes 1A)

Down-regulated or lower (6):
BFSP1, DTX2, MPP3, NR4A3, TOX4, ZWILCH

Gene set: CPC006 HT29 6H-ci 976-80.0
